# Demeclocycline_NCI-H661

Organism: Homo sapiens
Source: Harmonizome dataset Tahoe Therapeutics Tahoe 100M Perturbation Atlas
Set type: drug perturbation
Association: gene-drug perturbation associations by differential expression of gene following drug perturbation
Measurement: gene expression by RNA-seq

Demeclocycline perturbation in NCI-H661 cell line (Tahoe Therapeutics)

Increased expression (100):
- HSP90B1 (heat shock protein 90 beta family member 1)
- NTM (neurotrimin)
- UACA (uveal autoantigen with coiled-coil domains and ankyrin repeats)
- RALGAPA1 (Ral GTPase activating protein catalytic subunit alpha 1)
- RASAL2 (RAS protein activator like 2)
- COL11A1 (collagen type XI alpha 1 chain)
- SAMD4A (sterile alpha motif domain containing 4A)
- DSCAM (DS cell adhesion molecule)
- PCLO (piccolo presynaptic cytomatrix protein)
- FNDC3B (fibronectin type III domain containing 3B)
- WWC2 (WW and C2 domain containing 2)
- SEMA3C (semaphorin 3C)
- CDH10 (cadherin 10)
- ZSWIM6 (zinc finger SWIM-type containing 6)
- ANKRD12 (ankyrin repeat domain 12)
- ATXN2 (ataxin 2)
- ANK2 (ankyrin 2)
- PRKD1 (protein kinase D1)
- UTRN (utrophin)
- WSB1 (WD repeat and SOCS box containing 1)
- NIPBL (NIPBL cohesin loading factor)
- RPS12 (ribosomal protein S12)
- HSPA5 (heat shock protein family A (Hsp70) member 5)
- GAPDH (glyceraldehyde-3-phosphate dehydrogenase)
- TPT1 (tumor protein, translationally-controlled 1)
- TENM2 (teneurin transmembrane protein 2)
- BPTF (bromodomain PHD finger transcription factor)
- HCN1 (hyperpolarization activated cyclic nucleotide gated potassium channel 1)
- CALR (calreticulin)
- ARID1B (AT-rich interaction domain 1B)
- HS3ST5 (heparan sulfate-glucosamine 3-sulfotransferase 5)
- HNRNPC (heterogeneous nuclear ribonucleoprotein C)
- SMYD3 (SET and MYND domain containing 3)
- HSPA9 (heat shock protein family A (Hsp70) member 9)
- APLP2 (amyloid beta precursor like protein 2)
- SBF2 (SET binding factor 2)
- SNX6 (sorting nexin 6)
- USP47 (ubiquitin specific peptidase 47)
- NCOA2 (nuclear receptor coactivator 2)
- OSBPL10 (oxysterol binding protein like 10)
- PDIA3 (protein disulfide isomerase family A member 3)
- TTC3 (tetratricopeptide repeat domain 3)
- HDAC9 (histone deacetylase 9)
- BMPR1A (bone morphogenetic protein receptor type 1A)
- LRRC4C (leucine rich repeat containing 4C)
- INTS6 (integrator complex subunit 6)
- CHD1 (chromodomain helicase DNA binding protein 1)
- SREBF2 (sterol regulatory element binding transcription factor 2)
- HIVEP2 (HIVEP zinc finger 2)
- RPS3 (ribosomal protein S3)
- TNPO1 (transportin 1)
- HECTD4 (HECT domain E3 ubiquitin protein ligase 4)
- PRRC2C (proline rich coiled-coil 2C)
- SKIL (SKI like proto-oncogene)
- PRTG (protogenin)
- LDHA (lactate dehydrogenase A)
- HERC4 (HECT and RLD domain containing E3 ubiquitin protein ligase 4)
- CLOCK (clock circadian regulator)
- VPS13B (vacuolar protein sorting 13 homolog B)
- ELOF1 (elongation factor 1)
- MBD5 (methyl-CpG binding domain protein 5)
- DENND4A (DENN domain containing 4A)
- HECTD1 (HECT domain E3 ubiquitin protein ligase 1)
- PDE3A (phosphodiesterase 3A)
- USP25 (ubiquitin specific peptidase 25)
- RSRC1 (arginine and serine rich coiled-coil 1)
- YARS1 (tyrosyl-tRNA synthetase 1)
- THOC2 (THO complex subunit 2)
- ZNF638 (zinc finger protein 638)
- RPS8 (ribosomal protein S8)
- FOXO1 (forkhead box O1)
- HDAC8 (histone deacetylase 8)
- CADM2 (cell adhesion molecule 2)
- FBXL17 (F-box and leucine rich repeat protein 17)
- STAG2 (STAG2 cohesin complex component)
- SIPA1L3 (signal induced proliferation associated 1 like 3)
- TBC1D5 (TBC1 domain family member 5)
- TUT4 (terminal uridylyl transferase 4)
- RPS25 (ribosomal protein S25)
- TCF12 (transcription factor 12)
- CDH19 (cadherin 19)
- CEP350 (centrosomal protein 350)
- ARB2A (ARB2 cotranscriptional regulator A)
- ERBIN (erbb2 interacting protein)
- ZMYM2 (zinc finger MYM-type containing 2)
- BCAT1 (branched chain amino acid transaminase 1)
- OGA (O-GlcNAcase)
- AKAP9 (A-kinase anchoring protein 9)
- SMG1 (SMG1 nonsense mediated mRNA decay associated PI3K related kinase)
- ABCA1 (ATP binding cassette subfamily A member 1)
- PTBP2 (polypyrimidine tract binding protein 2)
- ITSN2 (intersectin 2)
- RPLP0 (ribosomal protein lateral stalk subunit P0)
- TBL1X (transducin beta like 1 X-linked)
- ENO1 (enolase 1)
- AKAP13 (A-kinase anchoring protein 13)
- DDIT4 (DNA damage inducible transcript 4)
- ELAVL3 (ELAV like RNA binding protein 3)
- GMDS (GDP-mannose 4,6-dehydratase)
- PLCB4 (phospholipase C beta 4)

Decreased expression (100):
HSPD1, ERBB4, TMSB4X, HNRNPA2B1, VIM, ZNF292, ZEB2, THBS1, CCDC102B, CDH4, GPC3, RAD51B, RTN4, EMP1, ACTN4, ARHGAP15, IL1RAPL1, ANXA2, HSP90AA1, RFX7, PLPP1, PPP1R12A, CXADR, HSP90AB1, USP3,
POTEF, SLC5A3, DEK, PPM1B, ENAH, LRRN3, SPAG9, PABPC1, OLA1, CDC50A, ADGRV1, ANKRD33B, MNAT1, SRGAP1, CALM2, MATR3, CBX3, COTL1, CTNNA3, SLC30A8, PSMA6, TMEM64, FAM171B, PDGFC, PEG10,
CENPF, MKI67, MED12L, MAPRE1, SERBP1, ACTG1, ATP5F1B, EPB41L2, DNAJC1, HS6ST2, SEPTIN7, ITGB1, DDX5, ZC3HAV1, YES1, HNRNPL, MPG, CBX1, BAZ1A, NDUFV2, CPA6, PTMA, SEMA3D, RDX, TMSB10,
QKI, KLHL5, SMC4, LRPPRC, COL1A2, ZNF462, MYL12B, HMGB2, GULP1, FRMD5, ANP32A, RLF, MSRB3, TWSG1, MMS22L, GNB1, TMEM123, RTF2, PRPF40A, NSUN6, CELF1, RHEB, CAPN2, SFRP4, BTG3
